Gene set: CRCGN015_MCF10A_48H:J08
Species: Homo sapiens
Database: Harmonizome dataset Carcinogenome Chemical Perturbation Carcinogenicity Signatures
Description: ethinyl estradiol 33.1 um perturbation at 48 h in MCF10A (Carcinogenome)
Set type: small molecule perturbation
Association: gene-small molecule perturbation associations by differential expression of gene following small molecule perturbation
Measurement: gene expression by L1000 assay

Increased expression (3):
ANO10, FBXL12, PCM1

Decreased expression (3):
PSMD10, S100A8, KRT14
